Organism: Homo sapiens
Source: Enrichr library L1000 Kinase and GPCR Perturbations
Set type: genes differentially expressed after knockdown, knockout, mutation or overexpression of the named gene
Resource: https://clue.io/

Up-regulated or higher (300):
A4GNT, ACADS, ACKR5, ADAM18, AFDN, AFF2, AGTR2, AIM2, AIRE, ANGEL2, ANKRD1, AP1B1, AP1S1, ARAP2, ARFGAP3, ART1, ASAP2, ATOH1, ATP1A2, ATPAF2, BAG5, BATF3, BBS7, BCAS1, BCCIP,
BFSP2, BMAL2, C14ORF56, C22orf46P, C2CD2, C9orf40, CAND1, CBX8, CCK, CCNJL, CCT4, CCZ1, CD101, CD44, CDADC1, CDH9, CDK1, CDK10, CDK2AP2, CEBPA, CEP152, CGRRF1, CHAT, CHD5, CHN1,
CHPF, CHRNB2, CHRNB4, CHRNE, CLPS, CLXN, CMKLR1, COA7, COMMD10, CTAGE1, CYP2C18, CYP7A1, DAGLA, DCTN1, DDAH1, DENND5B, DIAPH3, DLX2, DOCK6, DRICH1, DYM, ECSIT, EFNA2, EIF3M, ELAVL4,
EYA3, F3, FAM204A, FAM50B, FGD2, FICD, FOXG1, FOXL2, FSTL4, FZD6, FZD8, FZR1, GABPA, GABRP, GAGE1, GARNL3, GATB, GDAP2, GDNF, GEMIN7, GFER, GIT2, GLP2R, GNA12, GPR137,
GPX5, GSTA4, GTPBP1, H2AC15, H2AX, H3-4, H3C12, H4C6, HIF3A, HIVEP2, HMGCS2, HMGN5, IBA57, IFNA14, IFNA16, IFNA4, IFT20, IFT56, IGH, IGHA1, IGHG1, IHH, IL18BP, IL2, IL7,
INPP5K, IQCB1, IRF3, ITGA6, ITGB1, ITGB4, KALRN, KCNA4, KCND1, KCNG1, KCNH4, KDM3A, KIAA0087, KISS1, KLF12, KLRC4, KNL1, KRTAP2-4, KRTAP4-7, KSR1, LAMA2, LBX1, LCOR, LDHC, LIG4,
LINC01587, LINC01963, LLPH, LOC100131298, LOC100134713, LRRC37A4P, LRRC47, LRTM1, LUZP4, MAGOH2P, MAP2K2, MAPK4, MARCHF5, MCPH1, MED16, MED6, MED9, MEGF8, MLL4, MTG1, MUC6, MYF5, NAT10, NAV3, NDUFAF5,
NEUROG1, NME8, NOC3L, NPC1, NR5A1, OGA, OGDHL, OSBPL7, OXT, PAH, PAPOLG, PART1, PAX3, PAX8, PBK, PCDHGA1, PCDHGA3, PCNA, PDLIM7, PIAS2, PIGL, PIK3R4, PKDREJ, PLA2G2F, POLR2C,
PPIAL4A, PPP2R3C, PRAMEF10, PRELID3B, PREX2, PRIM2, PRMT8, PRR11, PTMS, PTPN14, PXMP2, PXN, QSER1, R3HCC1, RAB28, RAB7A, RANBP17, RBM12B-AS1, RBM26, RBP4, RCBTB1, RCHY1, RECQL4, RECQL5, RFC1,
RFX3, RHEB, RLBP1, ROBO4, RORB, RPL39L, RRP9, RTEL1, S100A13, SAA3P, SAYSD1, SCN11A, SDAD1, SEH1L, SERP1, SGTA, SHOX2, SIGLEC8, SIN3B, SKA1, SLC4A7, SLFN12, SMG5, SMG9, SP3P,
SPHK2, SPIN2A, SPRY4, SREK1IP1, SSTR2, SSX5, ST3GAL6, STK3, SYT5, TAF1, TAF6, TAF6L, TBC1D15, TCP11L1, TERF1, TEX11, TEX13A, TIPARP, TM4SF4, TMEM231, TNPO1, TOM1L1, TRADD, TRAT1, TRDMT1,
TREH, TRIM3, TRMT61A, TTBK2, TTF2, TUBA1B, UBE2K, UCN, UFC1, ULBP2, VPS35, VPS4B, WDR13, WDR44, ZFPL1, ZNF148, ZNF221, ZNF280A, ZNF287, ZNF335, ZNF35, ZNF428, ZNF518A, ZNF75D, ZNF835

Down-regulated or lower (300):
UQCRB, SYNC, MTREX, CTSL, IDUA, KCNN2, LOC100507619, PLEKHM2, TRIM46, CYRIB, CTDSP2, ACR, HDGF, RHCE, ZKSCAN3, HERC1, NCAPD3, MTMR10, ASIP, VEZF1, CDK9, RPL7A, CIITA, EEF2KMT, BCL2L13,
FBXO42, CNTN1, TMEM140, CASP6, TAP1, KCNK7, VAC14, IKZF4, KLRA1P, BTBD18, GPR107, KITLG, ZNF44, CDH7, FBXL18, KLHL12, ZDHHC3, PRMT2IP, POLG2, TRAM1, OPTN, POLR3F, ZNF440, FTCD, HP1BP3,
KRT3, TARS2, FMO6P, SHB, DOP1A, ANG, MAX, GRB2, ELF1, MR1, RFPL3, RGP1, PRKAR2A, IL3, ATG9A, TNFSF12, KANK1, LILRB5, CRHR1, LOC155060, RSRC2, ZBTB5, NR6A1, CYLC2, PIGZ,
WNK1, PPIL2, SLC12A6, CASR, RPL12, POLB, NPTXR, ZSCAN32, TEP1, RBL2, TBX21, TMC6, ZNF778, TTC28, NDUFB6, TRPM8, COX4I1, PCDHA2, MSRB2, TIMM17A, NCF1C, NOX5, KEL, SLC29A2, RABIF,
TCP10L3, GSN-AS1, ZNF154, ITGB5, CXCR5, NAA60, SYNE1, IGSF9B, BSDC1, GNAS, NR2C1, RPL34, PARD6B, ATP10A, SLC35E2B, METTL22, NPFF, SRGN, INTS9, SEC31A, RUSF1, CACFD1, APP, LPCAT4, GFOD2,
SGCA, HOXC5, PCSK7, MYD88, NANS, PGPEP1, PPIA, SLC22A13, LOC400084, CMA1, NAG18, LOC79999, AASS, HMGN2, ATP8B2, KIAA0894, FADS1, ZNF544, SMYD3, PRDM2, ZNF614, RAB26, BORCS8, SC5D, SYNGR1,
TSBP1, MAGI1, SCNN1G, CHRD, PCDHGB6, IMP3, NAA50, SLC39A2, PSKH1, SEMA3C, ASCL3, GABRR2, CAND2, ADCK2, ACVR2A, SOCS3, PAGR1, STX3, ENSA, CRHR2, SMG7-AS1, PDE4DIP, DAP, SNAP25, ARHGDIG,
PSMC5, NOS3, TBC1D9B, CDON, TNK2, CDKN2AIP, KRTAP5-9, CPN1, LSM1, JUND, IKZF3, CANX, RNF130, CFL1, CSN1S1, CPT1A, SCAF11, APOL3, UPK2, MMP27, ZNF419, RCL1, ARF3, PISD, NDUFA5,
PLIN2, CYP4A11, MYH4, ASB13, LIMS3, GPR12, GRHPR, RUNX2, NUDT13, UGGT1, ZNF586, PRR16, TRBV10-2, EXOG, KLHDC4, TNP2, KIR3DX1, ISCA1, USP25, RFPL2, BCL2, NSL1, SIL1, UROD, NOX1,
RNF17, BSCL2, PRDM11, PPP1R12B, CAT, PRR13, SF3B1, KAT8, GOLGA1, PYCR3, ATXN8OS, OR1D2, ERGIC3, LRRC61, DUSP26, ABCC8, TSPAN4, MAB21L4, LRRC23, TMEM53, PRND, ADCYAP1R1, CTNNA3, EIF2B1, H3C6,
CPAP, LTK, SLC25A14, PTPRD, GPR143, PSMD11, DGCR11, ZBTB1, TSFM, HCRTR1, PCDHA10, KIR2DS1, ANXA11, CARD14, IL22, TRPV5, PRAMEF12, NSD1, OR5I1, B3GALT5, LRRC8E, NIN, PHF21A, NOS1, NDUFB1,
PPP1R2, EFR3B, LOC283683, LYRM9, RPS20, IST1, ZNF205-AS1, LOC100507009, DUSP8, ZNF764, APC, PSMB2, SMA4, LOC57399, MRPL49, TPM2, STX17, UBC, ST20, OR2H1, CUEDC1, POFUT2, CDC37L1, UBE2NL, SLC18A1

Set: PTK2B knockdown 96h A375
